Set: BRD-K03449891_foretinib_BT20_24_h_3.33_um
Species: Homo sapiens
Database: Harmonizome dataset LINCS L1000 CMAP Signatures of Differentially Expressed Genes for Small Molecules
Set type: small molecule perturbation
Association: gene-small molecule associations by differential expression of gene following small molecule perturbation
Measurement: gene expression by L1000 assay

Increased expression (19):
1060P11.3, ABAT, CTSB, DACH1, GRB14, H1-2, H2BC5, HMGCS1, MT1E, MT1F, MT1H, MT1X, NPDC1, RBM47, RPL31, STK26, TNFSF10, TNIP1, TSC22D3

Decreased expression (29):
MYL9, COL8A2, ITPR3, COL15A1, FHL2, PMP22, CSRP1, F3, NRN1, CD200, DDX17, HLA-DQA1, CHAC1, TPM1, ITM2A, SDC2, CLTB, ANXA3, C1S, RANBP1, WNT5A, CHST2, KRT18, JUN, MCM5,
GADD45A, CDC45, TSPAN8, YWHAH
